# CPC006 SW620 6H-bx-795-10.0

Organism: Homo sapiens
Source: Enrichr library LINCS L1000 Chem Pert
Set type: genes differentially expressed after treatment with a drug or compound
Resource: https://clue.io/

Up-regulated or higher (53):
ABI2 ACSL5 ADH5 AHNAK AKR1C3 ALDH18A1 APOE ARID5B ASRGL1 ATG9A ATP2B1 ATP2B2 ATXN10 BMP7 CBLB CCDC106 CD207 CDC40 CDH3 CERS4 CIRBP CREB3L1 DCLK1 DNAI2 DOCK6
EPB41L1 GABRA3 GUF1 H2AZ1 HMOX1 HNRNPA3 IL15 KCND3 KCNMA1 LHCGR MRPS16 NRP2 NSUN6 OAT PDLIM4 PHKA1 PPP2R5D PRB1 PRR14L RAI14 REEP5 SLC27A3 SMYD3 SYK TANC2
WWOX ZNF329 ZNF83

Down-regulated or lower (53):
ABCC6, ABCC8, ADAM20, AFF3, AGL, AMZ2, AOAH, ARHGAP25, ARID1A, ATP8B4, BAD, BIRC3, BMP1, C11orf71, CALCRL, CALD1, CALML5, CAPNS1, CAPRIN1, CD40, CEP85, CLN3, CYB5B, CYP4F11, DAXX,
DENR, DOP1A, DSN1, EPB41L1, EPS8, FOXG1, GABBR1, GM2A, GRM8, HNRNPH2, HPRT1, ITGB3, ME2, MELK, NOSIP, NPBWR2, NPC1, NR2F6, OXCT1, PMP22, PNLIPRP2, PRCP, PRRC2C, SH3BP5, TARBP1,
TBC1D31, TMEM97, ZNF10
